CPC013 MCF7 6H-st4066738-10.0
Homo sapiens, Enrichr library LINCS L1000 Chem Pert

Set type: genes differentially expressed after treatment with a drug or compound
Resource: https://clue.io/

Up-regulated or higher (24):
ACSF2, AMDHD2, APOA1, ASS1, CACNA1I, CTTN, DHRS9, IGF1R, MLNR, NRG1, PBX1, PMEPA1, POLR1C, POLR1HASP, RPA2, RPAP1, TM4SF1, ZNF839, ZNF84, ZNF93, ZNHIT1, ZNRF4, ZP2, ZRSR2

Down-regulated or lower (16):
- ABR (ABR activator of RhoGEF and GTPase)
- APBB2 (amyloid beta precursor protein binding family B member 2)
- APEH (acylaminoacyl-peptide hydrolase)
- ASMT (acetylserotonin O-methyltransferase)
- CCDC33 (coiled-coil domain containing 33)
- CCDC40 (coiled-coil domain 40 molecular ruler complex subunit)
- CCL18 (C-C motif chemokine ligand 18)
- CNOT3 (CCR4-NOT transcription complex subunit 3)
- CNOT8 (CCR4-NOT transcription complex subunit 8)
- COL4A3 (collagen type IV alpha 3 chain)
- COLGALT2 (collagen beta(1-O)galactosyltransferase 2)
- ELAVL1 (ELAV like RNA binding protein 1)
- FRMPD1 (FERM and PDZ domain containing 1)
- ITGAE (integrin subunit alpha E)
- NALF2 (NALCN channel auxiliary factor 2)
- PYGL (glycogen phosphorylase L)
